Organism: Homo sapiens
Source: Enrichr library LINCS L1000 Chem Pert
Set type: genes differentially expressed after treatment with a drug or compound
Resource: https://clue.io/

Up-regulated or higher (105):
- ADAMTS8 (ADAM metallopeptidase with thrombospondin type 1 motif 8)
- ADARB1 (adenosine deaminase RNA specific B1)
- AKR1C3 (aldo-keto reductase family 1 member C3)
- APEH (acylaminoacyl-peptide hydrolase)
- APMAP (adipocyte plasma membrane associated protein)
- ARHGAP33 (Rho GTPase activating protein 33)
- ARHGAP35 (Rho GTPase activating protein 35)
- ARSD (arylsulfatase D)
- ASS1 (argininosuccinate synthase 1)
- ATP1A1 (ATPase Na+/K+ transporting subunit alpha 1)
- ATP5F1D (ATP synthase F1 subunit delta)
- AURKA (aurora kinase A)
- BCLAF1 (BCL2 associated transcription factor 1)
- BEX4 (brain expressed X-linked 4)
- BSPRY (B-box and SPRY domain containing)
- BTD (biotinidase)
- BTF3P11 (basic transcription factor 3 pseudogene 11)
- C11orf71 (chromosome 11 open reading frame 71)
- CACNA1G (calcium voltage-gated channel subunit alpha1 G)
- CCDC59 (coiled-coil domain containing 59)
- CCKAR (cholecystokinin A receptor)
- CD207 (CD207 molecule)
- CD44 (CD44 molecule (IN blood group))
- CDC14B (cell division cycle 14B)
- CHD8 (chromodomain helicase DNA binding protein 8)
- CIRBP (cold inducible RNA binding protein)
- CNOT7 (CCR4-NOT transcription complex subunit 7)
- COL4A3 (collagen type IV alpha 3 chain)
- CORO1A (coronin 1A)
- CRBN (cereblon)
- CTNNAL1 (catenin alpha like 1)
- CYP51A1 (cytochrome P450 family 51 subfamily A member 1)
- DCAF11 (DDB1 and CUL4 associated factor 11)
- DICER1 (dicer 1, ribonuclease III)
- DMWD (DM1 locus, WD repeat containing)
- DPF2 (double PHD fingers 2)
- DTNA (dystrobrevin alpha)
- DVL1 (dishevelled segment polarity protein 1)
- EN1 (engrailed homeobox 1)
- ENPP1 (ectonucleotide pyrophosphatase/phosphodiesterase 1)
- EPB41L1 (erythrocyte membrane protein band 4.1 like 1)
- EPS8 (EGFR pathway substrate 8, signaling adaptor)
- FOXC2 (forkhead box C2)
- GABPB1 (GA binding protein transcription factor subunit beta 1)
- GINS3 (GINS complex subunit 3)
- HAVCR1 (hepatitis A virus cellular receptor 1)
- HLA-DRA (major histocompatibility complex, class II, DR alpha)
- HSP90B1 (heat shock protein 90 beta family member 1)
- HSPG2 (heparan sulfate proteoglycan 2)
- HSPH1 (heat shock protein family H (Hsp110) member 1)
- HTR2C (5-hydroxytryptamine receptor 2C)
- HUNK (hormonally up-regulated Neu-associated kinase)
- HUS1 (HUS1 checkpoint clamp component)
- IGFBP1 (insulin like growth factor binding protein 1)
- IGHM (immunoglobulin heavy constant mu)
- IL17RC (interleukin 17 receptor C)
- IL27RA (interleukin 27 receptor subunit alpha)
- INPP5B (inositol polyphosphate-5-phosphatase B)
- ITGB3 (integrin subunit beta 3)
- KDM4A (lysine demethylase 4A)
- KERA (keratocan)
- KLHL26 (kelch like family member 26)
- KRAS (KRas proto-oncogene, GTPase)
- LHCGR (luteinizing hormone/choriogonadotropin receptor)
- LRTM1 (leucine rich repeat transmembrane protein 1)
- MELK (maternal embryonic leucine zipper kinase)
- NOTCH1 (notch receptor 1)
- NPBWR2 (neuropeptides B and W receptor 2)
- NPEPL1 (aminopeptidase like 1)
- NPRL2 (NPR2 like, GATOR1 complex subunit)
- NPTN (neuroplastin)
- NR0B2 (nuclear receptor subfamily 0 group B member 2)
- NR2F6 (nuclear receptor subfamily 2 group F member 6)
- NREP (neuronal regeneration related protein)
- NSUN6 (NOP2/Sun RNA methyltransferase 6)
- NTRK2 (neurotrophic receptor tyrosine kinase 2)
- PARM1 (prostate androgen-regulated mucin-like protein 1)
- PHGDH (phosphoglycerate dehydrogenase)
- PKLR (pyruvate kinase L/R)
- PLCE1 (phospholipase C epsilon 1)
- PMP22 (peripheral myelin protein 22)
- PMPCA (peptidase, mitochondrial processing subunit alpha)
- PNLIPRP2 (pancreatic lipase related protein 2 (gene/pseudogene))
- POLG2 (DNA polymerase gamma 2, accessory subunit)
- PPP2R5B (protein phosphatase 2 regulatory subunit B'beta)
- PTK2B (protein tyrosine kinase 2 beta)
- PUS7L (pseudouridine synthase 7 like)
- REEP4 (receptor accessory protein 4)
- RPA1 (replication protein A1)
- RREB1 (ras responsive element binding protein 1)
- SPINK2 (serine peptidase inhibitor Kazal type 2)
- ST3GAL6 (ST3 beta-galactoside alpha-2,3-sialyltransferase 6)
- TBC1D1 (TBC1 domain family member 1)
- TCP10L3 (t-complex 10 like 3 (pseudogene))
- TLE6 (TLE family member 6, subcortical maternal complex member)
- TMEM230 (transmembrane protein 230)
- TOMM70 (translocase of outer mitochondrial membrane 70)
- ULK2 (unc-51 like autophagy activating kinase 2)
- UTP14A (UTP14A small subunit processome component)
- WFDC8 (WAP four-disulfide core domain 8)
- ZNF586 (zinc finger protein 586)
- ZWILCH (zwilch kinetochore protein)
- ZWINT (ZW10 interacting kinetochore protein)
- ZXDB (zinc finger X-linked duplicated B)
- ZXDC (ZXD family zinc finger C)

Down-regulated or lower (59):
ACVRL1, ADAM23, ADCY2, ADGRE5, AICDA, AP3S2, APOC4, ARFRP1, ARHGAP15, ARL6IP4, ASGR2, ASPH, ATF7IP, ATP9B, BABAM2, BEND5, BHLHE40, BLVRA, BNC1, BRCA2, BTRC, CA4, CARMIL1, CD69, CEP135,
CFI, CHPT1, CREB1, CYP2A7, CYP4F11, DENND3, DHRS2, DHRS7, DHTKD1, DLGAP1, EGFR, EPS15L1, FBN1, FMO2, FOXG1, GAR1, GOLPH3L, HDAC6, HESX1, HPCAL4, IPO13, JADE2, KIF14, PPP1R17, PSMA7,
RAB27A, RADX, SMNDC1, STAT3, SUV39H1, TBC1D31, TFDP1, TMEM97, TWF2

Gene list: CPC006 SKMEL28 6H-BRD-K68548958-20.0
